Organism: Homo sapiens
Source: Harmonizome dataset DeepCoverMOA Drug Mechanisms of Action
Set type: drug perturbation
Association: gene-small molecule associations by differential expression of gene following small molecule perturbation
Measurement: protein expression by mass spectrometry

High expression (100):
- HIF1A (hypoxia inducible factor 1 subunit alpha)
- RNF166 (ring finger protein 166)
- NR1D2 (nuclear receptor subfamily 1 group D member 2)
- PRODH (proline dehydrogenase 1)
- GREB1 (growth regulating estrogen receptor binding 1)
- DPYD (dihydropyrimidine dehydrogenase)
- XTBD1 (XRN2 binding domain containing 1)
- CSTF2 (cleavage stimulation factor subunit 2)
- EIF1AY (eukaryotic translation initiation factor 1A Y-linked)
- TRIM23 (tripartite motif containing 23)
- ZNF485 (zinc finger protein 485)
- ATP2C2 (ATPase secretory pathway Ca2+ transporting 2)
- PTK6 (protein tyrosine kinase 6)
- B3GNT2 (UDP-GlcNAc:betaGal beta-1,3-N-acetylglucosaminyltransferase 2)
- SAYSD1 (SAYSVFN motif domain containing 1)
- PLEKHG6 (pleckstrin homology and RhoGEF domain containing G6)
- HSP90AB3P (heat shock protein 90 alpha family class B member 3, pseudogene)
- BID (BH3 interacting domain death agonist)
- CYP1A1 (cytochrome P450 family 1 subfamily A member 1)
- TATDN2 (TatD DNase domain containing 2)
- DOCK10 (dedicator of cytokinesis 10)
- NHP2 (NHP2 ribonucleoprotein)
- CYB5A (cytochrome b5 type A)
- DOHH (deoxyhypusine hydroxylase)
- PTPRB (protein tyrosine phosphatase receptor type B)
- MED29 (mediator complex subunit 29)
- MYL6 (myosin light chain 6)
- YAP1 (Yes1 associated transcriptional regulator)
- IL13RA1 (interleukin 13 receptor subunit alpha 1)
- CCDC150 (coiled-coil domain containing 150)
- SLC41A2 (solute carrier family 41 member 2)
- ZEB1 (zinc finger E-box binding homeobox 1)
- MYL3 (myosin light chain 3)
- NAIF1 (nuclear apoptosis inducing factor 1)
- HFE (homeostatic iron regulator)
- FMNL3 (formin like 3)
- CASZ1 (castor zinc finger 1)
- AGTPBP1 (ATP/GTP binding carboxypeptidase 1)
- PCLO (piccolo presynaptic cytomatrix protein)
- FBXL2 (F-box and leucine rich repeat protein 2)
- CLCN2 (chloride voltage-gated channel 2)
- MXRA7 (matrix remodeling associated 7)
- LSM3 (LSM3 homolog, U6 small nuclear RNA and mRNA degradation associated)
- PTRHD1 (peptidyl-tRNA hydrolase domain containing 1)
- TBX3 (T-box transcription factor 3)
- CKS2 (CDC28 protein kinase regulatory subunit 2)
- NUP62 (nucleoporin 62)
- DAB2 (DAB adaptor protein 2)
- SESTD1 (SEC14 and spectrin domain containing 1)
- ZNF776 (zinc finger protein 776)
- CGRRF1 (cell growth regulator with ring finger domain 1)
- BTBD8 (BTB domain containing 8)
- DEDD2 (death effector domain containing 2)
- UBE2W (ubiquitin conjugating enzyme E2 W)
- TMEM160 (transmembrane protein 160)
- PCGF5 (polycomb group ring finger 5)
- SLC38A12 (solute carrier family 38 member 12)
- ZNF480 (zinc finger protein 480)
- SORT1 (sortilin 1)
- PHYH (phytanoyl-CoA 2-hydroxylase)
- RNF5 (ring finger protein 5)
- MKRN1 (makorin ring finger protein 1)
- KLHL17 (kelch like family member 17)
- LRRC49 (leucine rich repeat containing 49)
- ATXN1L (ataxin 1 like)
- MAP2 (microtubule associated protein 2)
- SLX4IP (SLX4 interacting protein)
- LRFN1 (leucine rich repeat and fibronectin type III domain containing 1)
- PI4K2B (phosphatidylinositol 4-kinase type 2 beta)
- SYNE4 (spectrin repeat containing nuclear envelope family member 4)
- HYCC2 (hyccin PI4KA lipid kinase complex subunit 2)
- DNM1 (dynamin 1)
- ZMYM6 (zinc finger MYM-type containing 6)
- MCM9 (minichromosome maintenance 9 homologous recombination repair factor)
- MAFF (MAF bZIP transcription factor F)
- CABLES2 (Cdk5 and Abl enzyme substrate 2)
- FAM241B (family with sequence similarity 241 member B)
- C2CD4C (C2 calcium dependent domain containing 4C)
- ARMC7 (armadillo repeat containing 7)
- NUCB1 (nucleobindin 1)
- UBQLN1 (ubiquilin 1)
- RPLP1 (ribosomal protein lateral stalk subunit P1)
- NRBP2 (nuclear receptor binding protein 2)
- H1-3 (H1.3 linker histone, cluster member)
- ZNF367 (zinc finger protein 367)
- UBQLN2 (ubiquilin 2)
- NHSL1 (NHS like 1)
- ZBTB47 (zinc finger and BTB domain containing 47)
- HPS4 (HPS4 biogenesis of lysosomal organelles complex 3 subunit 2)
- ATP5F1D (ATP synthase F1 subunit delta)
- SLC25A26 (solute carrier family 25 member 26)
- TMEM165 (transmembrane protein 165)
- RGS20 (regulator of G protein signaling 20)
- AGPAT2 (1-acylglycerol-3-phosphate O-acyltransferase 2)
- ICAM5 (intercellular adhesion molecule 5)
- HIVEP2 (HIVEP zinc finger 2)
- FZD7 (frizzled class receptor 7)
- FURIN (furin, paired basic amino acid cleaving enzyme)
- CLTA (clathrin light chain A)
- PLEKHG1 (pleckstrin homology and RhoGEF domain containing G1)

Low expression (99):
- SAXO6 (stabilizer of axonemal microtubules 6)
- DNAH12 (dynein axonemal heavy chain 12)
- MID2 (midline 2)
- JRKL (JRK like)
- TNFAIP1 (TNF alpha induced protein 1)
- CAPN15 (calpain 15)
- SMIM19 (small integral membrane protein 19)
- ROS1 (ROS proto-oncogene 1, receptor tyrosine kinase)
- ABCD4 (ATP binding cassette subfamily D member 4)
- NEB (nebulin)
- MYH16 (myosin heavy chain 16)
- E2F8 (E2F transcription factor 8)
- POLE4 (DNA polymerase epsilon 4, accessory subunit)
- PUM2 (pumilio RNA binding family member 2)
- MCFD2 (multiple coagulation factor deficiency 2, ER cargo receptor complex subunit)
- AZGP1 (alpha-2-glycoprotein 1, zinc-binding)
- SSNA1 (SS nuclear autoantigen 1)
- ULBP1 (UL16 binding protein 1)
- ZSCAN26 (zinc finger and SCAN domain containing 26)
- H3C1 (H3 clustered histone 1)
- FBF1 (Fas binding factor 1)
- PLD6 (phospholipase D family member 6)
- KATNIP (katanin interacting protein)
- HYAL2 (hyaluronidase 2)
- CDK10 (cyclin dependent kinase 10)
- ALS2CL (ALS2 C-terminal like)
- AGTRAP (angiotensin II receptor associated protein)
- TRAF5 (TNF receptor associated factor 5)
- GNG5 (G protein subunit gamma 5)
- INAVA (innate immunity activator)
- TFDP2 (transcription factor Dp-2)
- IFRD1 (interferon related developmental regulator 1)
- ALDH1A1 (aldehyde dehydrogenase 1 family member A1)
- BICRAL (BICRA like chromatin remodeling complex associated protein)
- ZBED8L (ZBED8 like)
- TRIB3 (tribbles pseudokinase 3)
- VAV1 (vav guanine nucleotide exchange factor 1)
- MIB2 (MIB E3 ubiquitin protein ligase 2)
- TMEM129 (transmembrane protein 129, E3 ubiquitin ligase)
- FLYWCH1 (FLYWCH-type zinc finger 1)
- CNTRL (centriolin)
- UBXN2A (UBX domain protein 2A)
- CENPL (centromere protein L)
- POLR3K (RNA polymerase III subunit K)
- TAF4B (TATA-box binding protein associated factor 4b)
- SPATA33 (spermatogenesis associated 33)
- ZNF76 (zinc finger protein 76)
- HOMEZ (homeobox and leucine zipper encoding)
- SRF (serum response factor)
- TRIM35 (tripartite motif containing 35)
- RPP25 (ribonuclease P/MRP subunit p25)
- MYORG (myogenesis regulating glycosidase)
- MICB (MHC class I polypeptide-related sequence B)
- NLRC3 (NLR family CARD domain containing 3)
- FSIP2 (fibrous sheath interacting protein 2)
- KLHL12 (kelch like family member 12)
- SNRPF (small nuclear ribonucleoprotein polypeptide F)
- ABHD4 (abhydrolase domain containing 4, N-acyl phospholipase B)
- GRAMD2B (GRAM domain containing 2B)
- LRRC28 (leucine rich repeat containing 28)
- VAMP8 (vesicle associated membrane protein 8)
- DTNB (dystrobrevin beta)
- GMEB1 (glucocorticoid modulatory element binding protein 1)
- KDELR2 (KDEL endoplasmic reticulum protein retention receptor 2)
- METAP2 (methionyl aminopeptidase 2)
- MAGEE1 (MAGE family member E1)
- MOSPD3 (motile sperm domain containing 3)
- SLC61A1 (solute carrier family 61 member 1)
- B2M (beta-2-microglobulin)
- FTH1 (ferritin heavy chain 1)
- DDX60L (DExD/H-box 60 like)
- RABAC1 (Rab acceptor 1)
- NTAN1 (N-terminal asparagine amidase)
- DET1 (DET1 partner of COP1 E3 ubiquitin ligase)
- ATF3 (activating transcription factor 3)
- CALU (calumenin)
- CC2D2A (coiled-coil and C2 domain containing 2A)
- LATS2 (large tumor suppressor kinase 2)
- ELOVL6 (ELOVL fatty acid elongase 6)
- RPAIN (RPA interacting protein)
- SIAH2 (siah E3 ubiquitin protein ligase 2)
- TXN2 (thioredoxin 2)
- BORCS5 (BLOC-1 related complex subunit 5)
- ALPK3 (alpha kinase 3)
- CASP10 (caspase 10)
- ATL1 (atlastin GTPase 1)
- PHKG2 (phosphorylase kinase catalytic subunit gamma 2)
- STARD10 (StAR related lipid transfer domain containing 10)
- FADS1 (fatty acid desaturase 1)
- NDOR1 (NADPH dependent diflavin oxidoreductase 1)
- TWSG1 (twisted gastrulation BMP signaling modulator 1)
- MED30 (mediator complex subunit 30)
- ADGRE2 (adhesion G protein-coupled receptor E2)
- MED8 (mediator complex subunit 8)
- KHK (ketohexokinase)
- IRF9 (interferon regulatory factor 9)
- EEF2KMT (eukaryotic elongation factor 2 lysine methyltransferase)
- HSPA8 (heat shock protein family A (Hsp70) member 8)
- PRMT6 (protein arginine methyltransferase 6)

Gene set: D399-0002
Link: https://pubchem.ncbi.nlm.nih.gov/compound/2805672
